LJP006 MDAMB231 3H-AZD-7762-1.11
Homo sapiens, Enrichr library LINCS L1000 Chem Pert

Set type: genes differentially expressed after treatment with a drug or compound
Resource: https://clue.io/

Up-regulated or higher (44):
- CEBPB (CCAAT enhancer binding protein beta)
- FTH1 (ferritin heavy chain 1)
- IMPA2 (inositol monophosphatase 2)
- PNRC1 (proline rich nuclear receptor coactivator 1)
- ACSL3 (acyl-CoA synthetase long chain family member 3)
- IGKC (immunoglobulin kappa constant)
- RGS1 (regulator of G protein signaling 1)
- HLA-DQA1 (major histocompatibility complex, class II, DQ alpha 1)
- DDIT4 (DNA damage inducible transcript 4)
- NR4A2 (nuclear receptor subfamily 4 group A member 2)
- TGFBR3 (transforming growth factor beta receptor 3)
- IL1R1 (interleukin 1 receptor type 1)
- TGFBI (transforming growth factor beta induced)
- PPP1R3C (protein phosphatase 1 regulatory subunit 3C)
- TWIST1 (twist family bHLH transcription factor 1)
- IL1R2 (interleukin 1 receptor type 2)
- NFKBIA (NFKB inhibitor alpha)
- BTG2 (BTG anti-proliferation factor 2)
- CEBPD (CCAAT enhancer binding protein delta)
- TNS1 (tensin 1)
- PEG10 (paternally expressed 10)
- HERPUD1 (homocysteine inducible ER protein with ubiquitin like domain 1)
- RGS2 (regulator of G protein signaling 2)
- MAL (mal, T cell differentiation protein (MAL blood group))
- GPRC5B (G protein-coupled receptor class C group 5 member B)
- NR1H2 (nuclear receptor subfamily 1 group H member 2)
- NUPR1 (nuclear protein 1, transcriptional regulator)
- COQ8A (coenzyme Q8A)
- CCNG2 (cyclin G2)
- SLC7A5 (solute carrier family 7 member 5)
- IGFBP5 (insulin like growth factor binding protein 5)
- GAS1 (growth arrest specific 1)
- TREM1 (triggering receptor expressed on myeloid cells 1)
- EPHX1 (epoxide hydrolase 1)
- NFIL3 (nuclear factor, interleukin 3 regulated)
- ZFP36 (ZFP36 zinc finger CCCH-type)
- AMPD1 (adenosine monophosphate deaminase 1)
- HLA-DPA1 (major histocompatibility complex, class II, DP alpha 1)
- PTGS1 (prostaglandin-endoperoxide synthase 1)
- SNAP25 (synaptosome associated protein 25)
- SFRP1 (secreted frizzled related protein 1)
- TSC22D3 (TSC22 domain family member 3)
- ABL1 (ABL proto-oncogene 1, non-receptor tyrosine kinase)
- INSIG1 (insulin induced gene 1)

Down-regulated or lower (85):
ADRB2, AGR2, ALDH1A3, ARHGDIB, BGN, BIK, BMP4, C4BPA, CCN1, CCN2, CD24, CDK5R1, CLDN4, CLU, COL10A1, CP, CXCL1, CYP4B1, DKK1, DKK3, DNAJC12, EFNB2, EGR2, ELK3, EPHA3,
F2RL1, F3, FABP5, FBP1, FOSL1, FST, FXYD3, FZD7, GABRP, GADD45A, GADD45B, GALNT7, HES1, HMGA2, HOXC6, HSPA8, ID4, IGFBP1, ITGA6, JAG1, JUN, KRT18, KRT19, LAPTM5, LCP1,
LTF, MAP7, MMP7, MSMB, MYC, NELL2, NKX3-1, PDLIM5, PEX11A, PHLDA2, PLAAT3, PLAAT4, PLAU, PMAIP1, RBM3, SCGB1A1, SLC1A1, SLC27A2, SLC3A1, SORBS2, SORL1, SOX11, SOX9, SPP1, STEAP1,
TACSTD2, TBX2, TCN1, TGM2, TLR4, TSPAN1, TSPAN8, VAMP8, VGLL4, WASHC4
